BRD-A72180425_2-[(chloroacetyl)(4-methoxyphenyl)amino]-N-(2-phenylethyl)-2-thien-2-ylacetamide_HA1E_6.0_h_10.0_um
Homo sapiens, Harmonizome dataset LINCS L1000 CMAP Signatures of Differentially Expressed Genes for Small Molecules

Set type: small molecule perturbation
Association: gene-small molecule associations by differential expression of gene following small molecule perturbation
Measurement: gene expression by L1000 assay

Increased expression (54):
- 1060P11.3
- A2M (alpha-2-macroglobulin)
- ATF3 (activating transcription factor 3)
- BAG3 (BAG cochaperone 3)
- BMP2 (bone morphogenetic protein 2)
- CADM1 (cell adhesion molecule 1)
- CAST (calpastatin)
- CDKN1A (cyclin dependent kinase inhibitor 1A)
- CLEC2B (C-type lectin domain family 2 member B)
- CXCL8 (C-X-C motif chemokine ligand 8)
- DDIT4 (DNA damage inducible transcript 4)
- DLK1 (delta like non-canonical Notch ligand 1)
- DNAJB1 (DnaJ heat shock protein family (Hsp40) member B1)
- DNAJC12 (DnaJ heat shock protein family (Hsp40) member C12)
- DUSP1 (dual specificity phosphatase 1)
- DYRK3 (dual specificity tyrosine phosphorylation regulated kinase 3)
- FCGBP (Fc gamma binding protein)
- FOLH1 (folate hydrolase 1)
- GDF15 (growth differentiation factor 15)
- GPNMB (glycoprotein nmb)
- H2BC8 (H2B clustered histone 8)
- HLA-DQA1 (major histocompatibility complex, class II, DQ alpha 1)
- HMOX1 (heme oxygenase 1)
- HSPA1A (heat shock protein family A (Hsp70) member 1A)
- HSPA6 (heat shock protein family A (Hsp70) member 6)
- ID1 (inhibitor of DNA binding 1)
- IGHD (immunoglobulin heavy constant delta)
- IGHM (immunoglobulin heavy constant mu)
- IGKV1-5 (immunoglobulin kappa variable 1-5)
- IGKV4-1 (immunoglobulin kappa variable 4-1)
- IGL (immunoglobulin lambda locus)
- IGLJ3 (immunoglobulin lambda joining 3)
- JCHAIN (joining chain of multimeric IgA and IgM)
- KLHL21 (kelch like family member 21)
- KLHL24 (kelch like family member 24)
- KRT15 (keratin 15)
- KRT19 (keratin 19)
- KRT5 (keratin 5)
- KRT6A (keratin 6A)
- KRT8 (keratin 8)
- LMO3 (LIM domain only 3)
- MEF2C (myocyte enhancer factor 2C)
- MMP1 (matrix metallopeptidase 1)
- MT1E (metallothionein 1E)
- MUC5B (mucin 5B, oligomeric mucus/gel-forming)
- NUPR1 (nuclear protein 1, transcriptional regulator)
- RGS16 (regulator of G protein signaling 16)
- RNASE1 (ribonuclease A family member 1, pancreatic)
- S100A2 (S100 calcium binding protein A2)
- SFTPB (surfactant protein B)
- SPINK4 (serine peptidase inhibitor Kazal type 4)
- TCF7L2 (transcription factor 7 like 2)
- XIST (X inactive specific transcript)
- ZG16 (zymogen granule protein 16)

Decreased expression (31):
- TNC (tenascin C)
- SLC25A46 (solute carrier family 25 member 46)
- PCGF2 (polycomb group ring finger 2)
- NACC2 (NACC family member 2)
- KIF20A (kinesin family member 20A)
- CCNF (cyclin F)
- TCN1 (transcobalamin 1)
- HOXC6 (homeobox C6)
- DUSP22 (dual specificity phosphatase 22)
- LGALS3BP (galectin 3 binding protein)
- TBC1D16 (TBC1 domain family member 16)
- UBE3C (ubiquitin protein ligase E3C)
- USP22 (ubiquitin specific peptidase 22)
- RPA3 (replication protein A3)
- LY75 (lymphocyte antigen 75)
- B3GNT1
- SLC7A1 (solute carrier family 7 member 1)
- SPINK2 (serine peptidase inhibitor Kazal type 2)
- ACSL1 (acyl-CoA synthetase long chain family member 1)
- CBR3 (carbonyl reductase 3)
- HOXB6 (homeobox B6)
- HOXA10 (homeobox A10)
- ZBTB18 (zinc finger and BTB domain containing 18)
- CTTN (cortactin)
- MLEC (malectin)
- SACS (sacsin molecular chaperone)
- TIMM9 (translocase of inner mitochondrial membrane 9)
- MARCKS (myristoylated alanine rich protein kinase C substrate)
- RCN1 (reticulocalbin 1)
- SPTSSA (serine palmitoyltransferase small subunit A)
- OXTR (oxytocin receptor)
